probenecid-4771
Homo sapiens, Harmonizome dataset CMAP Signatures of Differentially Expressed Genes for Small Molecules

Set type: small molecule perturbation
Association: gene-small molecule associations by differential expression of gene following small molecule perturbation
Measurement: gene expression by microarray

Increased expression (97):
A2M ACAN ACTN2 AHNAK2 ALDH1L1 ALDH6A1 ALK ALS2CL ANGPTL2 APOM ARVCF BEGAIN BTG2 BTRC C1orf54 CADM3 CCDC87 CCL27 CCNT2 CD47 CDH10 CEBPD CFLAR CIDEB CLDN17
CLIC5 COA1 CRY2 CSTF2T CTSF DNAJC28 EFNA3 EML2 FGF5 FGL1 GGT1 GPER1 GRM4 GRPR HAPLN1 HCG4B HOXA4 HYMAI ICOSLG IL11RA IL1RN INE1 INHBE ITGB7 ITPK1
KRT24 LINC00472 LINC02249 LRCH4 MED25 MMP14 MSR1 MTHFR NCR2 NEURL1 NF1 NFKBIB NOD2 NPFFR1 OAS1 PITX1 PLLP PML POFUT1 PRB1 PURG RAB11B REM1 RPS6KA6 RYR1
SARM1 SCN10A SLC1A7 SLC4A4 SLC8A1 SMAD4 SMAD5 SNAP23 SP100 SSTR4 TCF3 TMEM63A TMT1A TRIO TRPM8 TSC22D4 TUBA4B UPK3B WNT10B ZNF304 ZNF589 ZNF821

Decreased expression (100):
- ALDH18A1 (aldehyde dehydrogenase 18 family member A1)
- ALPK1 (alpha kinase 1)
- ANKZF1 (ankyrin repeat and zinc finger peptidyl tRNA hydrolase 1)
- AP5M1 (adaptor related protein complex 5 subunit mu 1)
- ARL15 (ARF like GTPase 15)
- ASAP1 (ArfGAP with SH3 domain, ankyrin repeat and PH domain 1)
- ASB8 (ankyrin repeat and SOCS box containing 8)
- ATP8B2 (ATPase phospholipid transporting 8B2)
- AUH (AU RNA binding methylglutaconyl-CoA hydratase)
- B4GALT2 (beta-1,4-galactosyltransferase 2)
- BBC3 (BCL2 binding component 3)
- BCOR (BCL6 corepressor)
- BRIP1 (BRCA1 interacting DNA helicase 1)
- CAMKMT (calmodulin-lysine N-methyltransferase)
- CENPE (centromere protein E)
- CHST12 (carbohydrate sulfotransferase 12)
- CNNM4 (cyclin and CBS domain divalent metal cation transport mediator 4)
- COCH (cochlin)
- COX7A2L (cytochrome c oxidase subunit 7A2 like)
- CPE (carboxypeptidase E)
- DAAM1 (dishevelled associated activator of morphogenesis 1)
- DCLRE1A (DNA cross-link repair 1A)
- DEPDC1 (DEP domain containing 1)
- DIP2A (DIP2 acetate--CoA ligase A)
- DNAL4 (dynein axonemal light chain 4)
- EIF2S3 (eukaryotic translation initiation factor 2 subunit gamma)
- ELOVL4 (ELOVL fatty acid elongase 4)
- FGGY (FGGY carbohydrate kinase domain containing)
- FIP1L1 (factor interacting with PAPOLA and CPSF1)
- FKBP10 (FKBP prolyl isomerase 10)
- FURIN (furin, paired basic amino acid cleaving enzyme)
- GATC (glutamyl-tRNA amidotransferase subunit C)
- GCC1 (GRIP and coiled-coil domain containing 1)
- GINS4 (GINS complex subunit 4)
- GMCL1 (germ cell-less 1, spermatogenesis associated)
- GMEB1 (glucocorticoid modulatory element binding protein 1)
- GRAMD4 (GRAM domain containing 4)
- GTF2H3 (general transcription factor IIH subunit 3)
- H3C8 (H3 clustered histone 8)
- HAUS6 (HAUS augmin like complex subunit 6)
- HSPA1L (heat shock protein family A (Hsp70) member 1 like)
- JMJD1C (jumonji domain containing 1C)
- KIF23 (kinesin family member 23)
- LMNB1 (lamin B1)
- MAGEF1 (MAGE family member F1)
- MANBA (mannosidase beta)
- MANEA (mannosidase endo-alpha)
- MDN1 (midasin AAA ATPase 1)
- MEX3C (mex-3 RNA binding family member C)
- MKNK1 (MAPK interacting serine/threonine kinase 1)
- MTR (5-methyltetrahydrofolate-homocysteine methyltransferase)
- MYL5 (myosin light chain 5)
- NCAM2 (neural cell adhesion molecule 2)
- NLRX1 (NLR family member X1)
- ODF2 (outer dense fiber of sperm tails 2)
- OR7E156P (olfactory receptor family 7 subfamily E member 156 pseudogene)
- OTUD3 (OTU deubiquitinase 3)
- OXCT1 (3-oxoacid CoA-transferase 1)
- PAQR3 (progestin and adipoQ receptor family member 3)
- PARP16 (poly(ADP-ribose) polymerase family member 16)
- PDGFA (platelet derived growth factor subunit A)
- PEX26 (peroxisomal biogenesis factor 26)
- PLD3 (phospholipase D family member 3)
- PPP2CA (protein phosphatase 2 catalytic subunit alpha)
- PSMB10 (proteasome 20S subunit beta 10)
- PTK6 (protein tyrosine kinase 6)
- PTPRU (protein tyrosine phosphatase receptor type U)
- RARS1 (arginyl-tRNA synthetase 1)
- RNF19B (ring finger protein 19B)
- RNF25 (ring finger protein 25)
- RSL24D1 (ribosomal L24 domain containing 1)
- SCFD1 (sec1 family domain containing 1)
- SCYL2 (SCY1 like pseudokinase 2)
- SHCBP1 (SHC binding and spindle associated 1)
- SLC17A5 (solute carrier family 17 member 5)
- SLC2A10 (solute carrier family 2 member 10)
- SLC8B1 (solute carrier family 8 member B1)
- SMPDL3A (sphingomyelin phosphodiesterase acid like 3A)
- SNX16 (sorting nexin 16)
- STBD1 (starch binding domain 1)
- SUGP1 (SURP and G-patch domain containing 1)
- TGDS (TDP-glucose 4,6-dehydratase)
- THAP1 (THAP domain containing 1)
- TLN1 (talin 1)
- TMBIM4 (transmembrane BAX inhibitor motif containing 4)
- TMC7 (transmembrane channel like 7)
- TOE1 (target of EGR1, exonuclease)
- TRAPPC2 (trafficking protein particle complex subunit 2)
- TRIM52 (tripartite motif containing 52)
- UNC119 (unc-119 lipid binding chaperone)
- USP27X (ubiquitin specific peptidase 27 X-linked)
- USP6NL (USP6 N-terminal like)
- VCPKMT (valosin containing protein lysine methyltransferase)
- ZBED1 (zinc finger BED-type containing 1)
- ZC3H12A (zinc finger CCCH-type containing 12A)
- ZDHHC14 (zDHHC palmitoyltransferase 14)
- ZNF573 (zinc finger protein 573)
- ZNF652 (zinc finger protein 652)
- ZNF7 (zinc finger protein 7)
- ZNF83 (zinc finger protein 83)
